Organism: Homo sapiens
Source: Enrichr library LINCS L1000 Chem Pert
Set type: genes differentially expressed after treatment with a drug or compound
Resource: https://clue.io/

Up-regulated or higher (103):
ADH5, AKAP13, ANKRD12, AP2S1, AQP1, ASRGL1, ATG4B, BAHCC1, BSPRY, C5, CAPZA2, CASKIN2, CCL25, CD81, CDHR1, CEBPD, CLN3, CREBL2, CREM, CTF1, DICER1, DNAH9, DVL1, DYNC1LI1, EHD3,
EP300, ERLIN1, FOXC2, G6PC2, GFI1, GOLPH3, GPC1, GUF1, HADHA, HEMK1, HOMER2, HSP90B1, HSPH1, IGHM, ITGA5, ITGA6, KCND3, KCNMA1, KLHL21, LOC100170939, LOXL1, MBNL1, MELK, METTL4, MPZL1,
MVB12B, NOC2L, NPEPL1, NQO2, NR0B1, NR0B2, NREP, NUDT7, PHGDH, PKLR, PLSCR2, PLXDC1, PLXNA1, PODXL, POLG2, PPARG, PRX, PTK2B, RBM15B, REEP4, RFPL2, RFX1, RIMS2, RPA1, RPAP1,
RPL18, RREB1, RRP8, SERPINB13, SH3BP5, SLC27A3, SLC29A1, SLC30A10, SLC38A6, SLC38A7, SLC3A2, SOD2, SOX11, SPINK2, SPPL2B, SQLE, SRC, SRGN, SRPK3, SSTR3, SYNGR3, TBX10, TMEM258, UBE3B, UBQLN2,
VEGFA, VWA7, ZNF586

Down-regulated or lower (73):
LYST, RETREG2, WASF3, PIGB, CAPN10, HTR3A, ADCY2, CTNNA1, FAM162A, CCDC81, ADAR, EID1, BCLAF1, CLEC7A, RARB, GHRHR, FAM149B1, ARID3B, NPR2, CNPY2, RUVBL1, IKBKB, CACNB2, BCAT1, HBB,
CDKN2D, ARHGAP25, BIRC2, DENR, OXA1L, NUP188, CMA1, HAUS7, ATN1, CD3E, SENP6, DPT, ARHGAP33, WWC2, AKT1, BCAR3, CPSF7, CASP2, CACNB1, CLN3, ACAP1, CLSTN1, GAPVD1, IGFBP1, HSPG2,
CCR9, NOP14-AS1, PPIG, ASPH, CEP85, HTR2C, GFRA2, ATP6V1D, CHRNA4, BLCAP, HCG4, KIFBP, SEC22B, ILRUN, EIF5A, APOE, IFRD1, DFFB, CAPNS1, CDC42BPA, ESRRA, PIP4K2B, TGFBR2

Set: CPC012 NPC 24H-BRD-K94991378-10.0
